# TRAPPC5

Organism: Homo sapiens
Source: Harmonizome dataset CM4AI KOLF21J CRISPRi Gene Perturbation Atlas
Set type: gene perturbation
Association: gene-gene perturbation associations by differential expression of gene A following perturbation of gene B
Measurement: gene expression by RNA-seq

trafficking protein particle complex 5.  (NCBI Entrez Gene Database, 126003)

Increased expression (261):
FGD2, PAX9, NPSR1, DMRTC1B, BATF, SLC30A2, GPR22, GIMAP4, TRPV6, RAPSN, C3orf22, TDRD7, AIFM3, GJB3, PROB1, WDR87, SLC46A2, PTX3, PPBP, CYP2E1, MUC1, PCDHB4, TNNI2, ELMO3, HYAL4,
TMEM191C, TMEM79, RGPD4, AMIGO3, ZC2HC1B, CD34, ASCL2, LPO, GPR179, SOX30, CDCP2, IL33, GREM1, NELL1, NPR3, SCIN, PRSS21, COL15A1, NPIPA8, AIRE, CPLX3, KLLN, HMX1, LOC124901872, LVRN,
GAD1, SLC10A4, SLC10A6, A1CF, WASL-DT, PROP1, LTB4R2, CD300LF, MGAT4D, TBC1D3B, TMPRSS6, UBE2QL1, MROH5, GDF9, LRRC71, C6, SAPCD1, GBP4, HAO1, C17orf114, CTXND1, SMIM35, LY6L, MPIG6B, VXN,
MSANTD5, MINAR2, TTLL13, GPAT3, PHF24, GLIPR1L2, GJD2, NKX2-5, PCDHA8, HBA2, SLC22A10, COL19A1, NDRG1, MYT1L, GPR75, HRH4, PLEKHG7, ELF4, KLHL30, PCDHB12, VIT, PRR4, ARHGEF38, SH3TC2, MIA,
SLC45A2, NPNT, OR2AT4, CATSPER3, LIX1, CD48, MAG, SLC6A2, NLRC3, PCDHGA7, APBB1IP, WNT7B, IFITM5, MUC13, ISL1, IL19, IL1B, TEKT5, COL17A1, FAM209B, FAM209A, NPHS2, AMIGO1, CLRN1, PCDHA13,
GCOM1, MAP3K19, KLF1, KAZALD1, CAMK2A, ADAM7, SLC52A1, EMILIN1, KLK11, CYP2D6, CITED1, IL25, CASQ1, GAS2L2, CCDC78, CNGB1, BTG4, PDK4, GSDMA, LYPD5, NCR3, OTOP2, C20orf144, KLK3, CFAP47,
HK3, OCM, TF, SCNN1B, GSTA2, PLA2G2C, NR5A1, CXCR5, EDN1, UBC, ZMYND10, FOXP2, GP1BB, CYP4Z1, TBPL2, GH1, CHRFAM7A, ROM1, NUTM2B, PRR15L, TOPAZ1, PRSS57, IL12A, APOL1, VSTM2L,
TMPRSS15, ALLC, IGFBP7, MAGEA12, OR10G4, REEP1, TSNAXIP1, KCNK2, RTN4RL1, TRPM1, ITGBL1, LRRC43, LTB4R, CD52, MAP2K7, JUP, SYCP2L, RPS3, TMPO, ICAM1, CNKSR3, FTL, PAXBP1, TMEM179B, PHETA2,
DNAJC9, ACAA2, DNAJC13, ATP6V0C, MYO18B, OR4D1, SOX5, ZNF436, NAT14, MYCL, BPNT2, SPPL2B, ZDHHC13, KCNRG, CDK1, MYO5B, ATP5MGL, KLHDC8A, EOLA1, MYDGF, FAM124B, ACTR1B, SOCS6, GRHPR, CA12,
KLF13, NR1D1, ADPRHL1, CTSO, TRMO, ECEL1, CFAP53, C7orf78, PRODH, XIRP2, PLPP3, RHBDD1, GDF15, TUFT1, MCFD2, NPRL3, STAC2, ARL6, PRSS16, PRPF4, SLC50A1, ABT1, XRCC3, HDAC11, OGN,
CTNNBL1, GNAO1, BEST4, COMMD10, SNRNP35, MNMIP1, COLEC11, FBN3, TSEN34, DDRGK1, FAM78B

Decreased expression (120):
HAS1, FOLR1, AZU1, SPDYE6, ERVFRD-1, FAM43A, AXDND1, TM6SF2, DNAAF19, GATA4, GLB1L, SLC6A3, SLC2A14, KCNE5, PLIN5, B3GNT3, BMP3, ATP1A4, HES4, GPR78, OGFOD2, G0S2, RAG1, SLC2A7, RGS4,
CCN2, CAPN3, MARCHF10, SPACDR, MUCL3, PXT1, ZNF843, PCDH20, ZNF624, MDK, P2RY11, CFAP73, CLEC4C, RAB33A, REPIN1, ECT2L, FBLL1, TMEM267, CCKBR, RNF111, MOK, NOXO1, SMCHD1, ZNF274, ANO5,
ACSM3, SNX30, ENPEP, FAM133B, FBXW10B, EAF2, SVOPL, STAT4, TMOD2, SLC22A1, PLEKHB2, PYGO1, MBIP, GPATCH1, STPG4, CD302, FBLN5, PPARGC1B, PCSK5, ICA1, GALNT1, AURKC, MICOS13, MYL11, BLTP2,
TXLNA, ZNF26, MMADHC, POU2F3, C9orf153, VWA2, ADCYAP1R1, BIRC6, COL4A6, GXYLT1, PCSK1, ELAVL3, WBP2NL, GPA33, TSPAN10, CLDN19, SMIM18, GPATCH3, MAP1B, SLC15A3, ADCK2, TIFA, DYNLT1, RHOQ, PDE6B,
ATP5ME, FKBP15, RAB3B, HPS6, KDM6B, TSPYL4, SLC27A6, NFU1, SRSF3, CDC42BPB, ATP6V1B2, CDC25C, ADA, ZNF121, GFRA2, CDA, RASD2, HS3ST5, PRMT5, NIPSNAP2
